Gene set: amoxicillin_rattus norvegicus_gpl341_proximal small intestine_gds1273
Species: Rattus norvegicus (genes given as human orthologs)
Database: Harmonizome dataset GEO Signatures of Differentially Expressed Genes for Small Molecules
Study: GDS1273
Link: http://www.ncbi.nlm.nih.gov/geo/query/acc.cgi?acc=GDS1273
Set type: small molecule perturbation
Association: gene-small molecule associations by differential expression of gene following small molecule perturbation
Measurement: gene expression by microarray

Increased expression (94):
- UQCRB (ubiquinol-cytochrome c reductase binding protein)
- RHOA (ras homolog family member A)
- HBB (hemoglobin subunit beta)
- MYL6B (myosin light chain 6B)
- FN1 (fibronectin 1)
- COXFA4 (cytochrome c oxidase associated subunit FA4)
- SYPL1 (synaptophysin like 1)
- PLS1 (plastin 1)
- EIF1 (eukaryotic translation initiation factor 1)
- FAM120A (family with sequence similarity 120 member A)
- AHNAK (AHNAK nucleoprotein)
- S100A10 (S100 calcium binding protein A10)
- DPT (dermatopontin)
- HMGCS2 (3-hydroxy-3-methylglutaryl-CoA synthase 2)
- PPIA (peptidylprolyl isomerase A)
- ACTB (actin beta)
- MEP1A (meprin A subunit alpha)
- SLC27A4 (solute carrier family 27 member 4)
- SLC27A2 (solute carrier family 27 member 2)
- FABP1 (fatty acid binding protein 1)
- RPL3 (ribosomal protein L3)
- B2M (beta-2-microglobulin)
- SELENOP (selenoprotein P)
- EIF4G2 (eukaryotic translation initiation factor 4 gamma 2)
- FABP2 (fatty acid binding protein 2)
- CKMT1B (creatine kinase, mitochondrial 1B)
- COX4I1 (cytochrome c oxidase subunit 4I1)
- DES (desmin)
- ATP5PB (ATP synthase peripheral stalk-membrane subunit b)
- CDR2 (cerebellar degeneration related protein 2)
- S100G (S100 calcium binding protein G)
- NEDD4 (NEDD4 E3 ubiquitin protein ligase)
- MT-ND1 (mitochondrially encoded NADH dehydrogenase 1)
- FAU (FAU ubiquitin like and ribosomal protein S30 fusion)
- ACADM (acyl-CoA dehydrogenase medium chain)
- RPL23 (ribosomal protein L23)
- TM4SF4 (transmembrane 4 L six family member 4)
- NDUFB4 (NADH:ubiquinone oxidoreductase subunit B4)
- ITM2B (integral membrane protein 2B)
- MT-CYB (mitochondrially encoded cytochrome b)
- GLB1 (galactosidase beta 1)
- TPM2 (tropomyosin 2)
- H3-3B (H3.3 histone B)
- TPM1 (tropomyosin 1)
- KRCC1 (lysine rich coiled-coil 1)
- SLC25A3 (solute carrier family 25 member 3)
- COX6C (cytochrome c oxidase subunit 6C)
- PPM1L (protein phosphatase, Mg2+/Mn2+ dependent 1L)
- PCBP2 (poly(rC) binding protein 2)
- MYH11 (myosin heavy chain 11)
- CDH17 (cadherin 17)
- PLAC8 (placenta associated 8)
- MYLK (myosin light chain kinase)
- FCGRT (Fc gamma receptor and transporter)
- NFAT5 (nuclear factor of activated T cells 5)
- HNRNPK (heterogeneous nuclear ribonucleoprotein K)
- MT-CO2 (mitochondrially encoded cytochrome c oxidase II)
- HBA2 (hemoglobin subunit alpha 2)
- VCL (vinculin)
- CTNNB1 (catenin beta 1)
- CST3 (cystatin C)
- PSMA6 (proteasome 20S subunit alpha 6)
- CYCS (cytochrome c, somatic)
- APOA1 (apolipoprotein A1)
- MOCS2 (molybdenum cofactor synthesis 2)
- CALM2 (calmodulin 2)
- SLC25A5 (solute carrier family 25 member 5)
- SERPINB1 (serpin family B member 1)
- OGDH (oxoglutarate dehydrogenase)
- GPX3 (glutathione peroxidase 3)
- CASP3 (caspase 3)
- FLNA (filamin A)
- XPNPEP1 (X-prolyl aminopeptidase 1)
- CD36 (CD36 molecule (CD36 blood group))
- GUCA2A (guanylate cyclase activator 2A)
- CLRN3 (clarin 3)
- H19 (H19 imprinted maternally expressed transcript)
- DNASE1 (deoxyribonuclease 1)
- LGMN (legumain)
- RPS29 (ribosomal protein S29)
- CRIP1 (cysteine rich protein 1)
- ALDOB (aldolase, fructose-bisphosphate B)
- GAPDH (glyceraldehyde-3-phosphate dehydrogenase)
- UBB (ubiquitin B)
- CLCA4 (chloride channel accessory 4)
- SERPINB6 (serpin family B member 6)
- ACTG2 (actin gamma 2, smooth muscle)
- FTH1 (ferritin heavy chain 1)
- MT-ND2 (mitochondrially encoded NADH dehydrogenase 2)
- SPARC (secreted protein acidic and cysteine rich)
- TFF3 (trefoil factor 3)
- APOA4 (apolipoprotein A4)
- AQP7 (aquaporin 7)
- PRR13 (proline rich 13)

Decreased expression (62):
ACADL, ACTG1, ACTN4, ANPEP, APOC3, APP, ATP1A1, ATP1B1, ATP5F1B, ATP5F1E, ATP5MC2, ATP6V0C, BCL2L15, CALM1, CD24, CD74, CDS1, CLDN7, CMPK1, COMT, COX5A, CTSS, DMBT1, ECI1, EEF2,
EPHX2, FCGBP, GHITM, GNAS, GPD1, H2AJ, HNRNPL, HSP90AB1, IFITM1, LYZ, MRFAP1, MT-CO1, MUC13, OAZ1, PAPSS2, PCK1, PLA2G2A, PLIN2, PRDX5, REG3A, RPL18, RPL28, RPL30, RPL37, RPL38,
RPL6, RPS10, RPS15A, RPS16, RPS27A, RPS3, RPSA, SEC24C, SLC39A14, SREBF1, TSC22D1, TXN
